# GABBR1

Organism: Homo sapiens
Source: CM4AI KOLF21J CRISPRi Gene Perturbation Atlas, Harmonizome

Up-regulated genes (241):
ABCB1, ABCB4, ABCC11, ABCD2, ABHD15, ACKR3, ACOT1, AEBP1, ALG10B, ALKAL1, AMIGO3, ANKRD30B, ANKRD65, ANKS4B, ANXA1, ANXA2R, APOLTP, AQP1, ARSI, ASB10, ATP10B, ATP2B4, ATP9A, AWAT1, BACH2,
BAP1, BEST3, BOLA2, C10orf105, C11orf87, C12orf71, C17orf113, C20orf144, C2CD4A, C2orf80, C5AR1, C7, CA4, CALHM2, CARD18, CCDC106, CCDC184, CCDC88C, CCNJ, CD101, CD22, CEP76, CFAP45, CFAP99, CISH,
CLC, CLCNKB, CLEC18B, CLEC18C, CMTM1, CNTNAP4, CPE, CRHBP, CSDC2, CYGB, CYP2A6, DDX53, DNAJC5G, DND1, DOP1B, DRD3, DSG3, DYNC2LI1, EGFL8, EIF2B1, ELOVL5, EQTN, ERAS, ERICH6B, EVPL,
EXOSC3, EYA1, FAM13B, FAM151A, FAM156B, FAM167A, FAM178B, FAM209B, FAM32A, FETUB, FGF8, FLACC1, FNDC8, FOSL2, FOXJ1, FYB1, GAGE10, GALNT9, GARIN2, GGACT, GGN, GGNBP2, GIPC2, GJA4, GLYR1,
GOLGA6L7, GOLGA8H, GOLGA8M, GOLGA8N, GPR101, GPR84, GSS, GTSF1, HBZ, HIBCH, HMGCLL1, HMGCS1, HSPB2, IFIT1, IKZF3, IL18R1, IL22RA1, IRX4, ITIH2, JUNB, KIAA1755, KIAA2012, KLHL31, KLHL34, LGR5,
LMNTD2, LMX1A, LMX1B, LNP1, LRRC43, LSMEM2, LTB4R2, LUC7L, MAPK11, MCOLN3, MED23, MMP20, MR1, MROH6, MS4A4A, MS4A7, MSANTD5, MSMP, MST1, MUC20, NANOS2, NCBP1, NME5, NOS2, NPIPA8,
NPIPB2, NPY, NR1D1, NT5C1B, NXPH3, OCM2, OIT3, OR10A3, OR13C3, OR2AT4, OTOF, OVCH1, P4HA3, PADI6, PHYKPL, PNMA8B, POSTN, PPP3CC, PRDM7, PRG4, PRSS36, PYCARD, RAG1, RANBP3L, RBFOX3,
RGCC, RGS4, RIC3, RIIAD1, RNPEPL1, RPH3A, RRP1B, RSPH10B2, RUSC1, SAG, SCRG1, SDR42E2, SERPINA10, SERTM1, SERTM2, SHCBP1L, SIM1, SLA2, SLC22A25, SLC30A10, SLC38A9, SLC52A3, SLC6A4, SLC7A10, SPATA31A6,
SPDYE4, SPMIP10, SPNS3, SSC5D, STRC, STX8, SYCP1, SYTL5, TACR2, TACSTD2, TBC1D3L, TBX15, TEX29, TGM7, THBD, THPO, TMC2, TMEM121, TMEM40, TMEM52B, TMIGD3, TMPRSS5, TMPRSS7, TRPV6, TTLL2,
TTPA, UBA7, UPK1A, UPK2, UQCRC2, VPREB3, VSIG8, VSTM2L, WNT9B, YJU2, ZBBX, ZC3HAV1, ZNF365, ZNF404, ZNF492, ZNF99
